Organism: Homo sapiens
Source: Harmonizome dataset Carcinogenome Chemical Perturbation Carcinogenicity Signatures
Set type: small molecule perturbation
Association: gene-small molecule perturbation associations by differential expression of gene following small molecule perturbation
Measurement: gene expression by L1000 assay

Increased expression (70):
E2F2, PPARG, PFKL, ADRB2, CHMP6, NFATC4, MLLT11, IKBKE, BACE2, P4HTM, SRC, MAST2, CSK, PHKG2, SNAP25, MOK, MNAT1, LPAR2, PWP2, DYNLT3, HOXA10, CXCR4, NOTCH1, PAX1, ADGRE5,
RPP38, UBQLN2, RELB, ABCC5, MYO1F, GATD3, NPFFR1, APBA1, UPK2, PLS1, DCUN1D4, APLP1, CCNF, GPER1, HOXA10-HOXA9, KLRC4-KLRK1, CLIP2, B3GAT1, WNT3, CSDC2, TMEM50B, POMT2, CT55, MAP7, OLIG2,
SLC5A5, KCNAB3, TMEM161A, ATP1A3, MAP3K20, CD207, TIAM1, MAPK4, TRPM2, STK10, OVOL3, ZBTB25, TRAPPC10, IHH, ATAD3A, SH2B2, PCBP4, LOC102723996, OMG, RAX

Decreased expression (29):
ST6GALNAC2, IARS2, KDM3A, SLC7A5, PCNA, HERPUD1, EGF, ZDHHC6, UGDH, TARBP1, ADI1, CD320, CNDP2, LDHD, CCNB2, HACD3, DNM1L, ITGB1BP1, PCK2, MRPS2, MAPK13, DNAJB6, GNAS, LYPLA1, SLC35F2,
WASHC4, G0S2, TERF2IP, MAP4K4

Set: CRCGN012_HEPG2_24H:E21
telone ii 10.05 um perturbation at 24 h in HEPG2 (Carcinogenome)
